# CRCGN015_HEPG2_48H:C06

Organism: Homo sapiens
Source: Harmonizome dataset Carcinogenome Chemical Perturbation Carcinogenicity Signatures
Set type: small molecule perturbation
Association: gene-small molecule perturbation associations by differential expression of gene following small molecule perturbation
Measurement: gene expression by L1000 assay

tranilast 11.11 um perturbation at 48 h in HEPG2 (Carcinogenome)

Increased expression (12):
- CASP2 (caspase 2)
- P4HTM (prolyl 4-hydroxylase, transmembrane)
- UBE2A (ubiquitin conjugating enzyme E2 A)
- MCOLN1 (mucolipin TRP cation channel 1)
- SRC (SRC proto-oncogene, non-receptor tyrosine kinase)
- PLSCR3 (phospholipid scramblase 3)
- CWF19L1 (CWF19 like cell cycle control factor 1)
- GSDMD (gasdermin D)
- LIMD1 (LIM domain containing 1)
- COMMD3-BMI1 (COMMD3-BMI1 readthrough)
- EDAR (ectodysplasin A receptor)
- PCCB (propionyl-CoA carboxylase subunit beta)

Decreased expression (15):
- NME1 (NME/NM23 nucleoside diphosphate kinase 1)
- MT1X (metallothionein 1X)
- AKR7A3 (aldo-keto reductase family 7 member A3)
- CCDC86 (coiled-coil domain containing 86)
- COTL1 (coactosin like F-actin binding protein 1)
- AKR7A2 (aldo-keto reductase family 7 member A2)
- TFRC (transferrin receptor)
- EIF5 (eukaryotic translation initiation factor 5)
- SPIB (Spi-B transcription factor)
- BIRC2 (baculoviral IAP repeat containing 2)
- TXNRD1 (thioredoxin reductase 1)
- SRD5A1 (steroid 5 alpha-reductase 1)
- SERGEF (secretion regulating guanine nucleotide exchange factor)
- CLEC7A (C-type lectin domain containing 7A)
- PRKAR2B (protein kinase cAMP-dependent type II regulatory subunit beta)
